chlorogenic acid-3282
Homo sapiens, Harmonizome dataset CMAP Signatures of Differentially Expressed Genes for Small Molecules

Set type: small molecule perturbation
Association: gene-small molecule associations by differential expression of gene following small molecule perturbation
Measurement: gene expression by microarray

Increased expression (99):
- B3GNT4 (UDP-GlcNAc:betaGal beta-1,3-N-acetylglucosaminyltransferase 4)
- PALM (paralemmin)
- F3 (coagulation factor III, tissue factor)
- MYL10 (myosin light chain 10)
- SYMPK (symplekin scaffold protein)
- PCDHGA1 (protocadherin gamma subfamily A, 1)
- TMOD1 (tropomodulin 1)
- SGCB (sarcoglycan beta)
- MFAP3 (microfibril associated protein 3)
- TNFRSF14 (TNF receptor superfamily member 14)
- ZNF365 (zinc finger protein 365)
- ULK2 (unc-51 like autophagy activating kinase 2)
- TP53I11 (tumor protein p53 inducible protein 11)
- CRY2 (cryptochrome circadian regulator 2)
- SMIM14 (small integral membrane protein 14)
- DNAH17 (dynein axonemal heavy chain 17)
- ATP6V0A1 (ATPase H+ transporting V0 subunit a1)
- SH2D3A (SH2 domain containing 3A)
- ATP7A (ATPase copper transporting alpha)
- RNF208 (ring finger protein 208)
- ZNF419 (zinc finger protein 419)
- LMO4 (LIM domain only 4)
- BAIAP3 (BAI1 associated protein 3)
- HAP1 (huntingtin associated protein 1)
- VIPR2 (vasoactive intestinal peptide receptor 2)
- DIO2 (iodothyronine deiodinase 2)
- TLE2 (TLE family member 2, transcriptional corepressor)
- GPR137 (G protein-coupled receptor 137)
- APOM (apolipoprotein M)
- AP2A2 (adaptor related protein complex 2 subunit alpha 2)
- RNPEPL1 (arginyl aminopeptidase like 1)
- CTDNEP1 (CTD nuclear envelope phosphatase 1)
- SMG6 (SMG6 nonsense mediated mRNA decay factor)
- MAP2K5 (mitogen-activated protein kinase kinase 5)
- MUC5B (mucin 5B, oligomeric mucus/gel-forming)
- INPP1 (inositol polyphosphate-1-phosphatase)
- C1orf54 (chromosome 1 open reading frame 54)
- IGHA1 (immunoglobulin heavy constant alpha 1)
- CLCN7 (Cl-/H+ antiporter 7)
- ARHGEF38 (Rho guanine nucleotide exchange factor 38)
- CYP4B1 (cytochrome P450 family 4 subfamily B member 1)
- FDPS (farnesyl diphosphate synthase)
- CD74 (CD74 molecule)
- GK2 (glycerol kinase 2)
- ZNF768 (zinc finger protein 768)
- BBS9 (Bardet-Biedl syndrome 9)
- APBB2 (amyloid beta precursor protein binding family B member 2)
- FSCN1 (fascin actin-bundling protein 1)
- ZNF10 (zinc finger protein 10)
- ST3GAL4 (ST3 beta-galactoside alpha-2,3-sialyltransferase 4)
- PER1 (period circadian regulator 1)
- FLT4 (fms related receptor tyrosine kinase 4)
- AP2S1 (adaptor related protein complex 2 subunit sigma 1)
- PAIP2B (poly(A) binding protein interacting protein 2B)
- ARRB2 (arrestin beta 2)
- COL5A1 (collagen type V alpha 1 chain)
- KIAA0586 (KIAA0586)
- RARA (retinoic acid receptor alpha)
- ZFTRAF1 (zinc finger TRAF-type and ring finger containing 1)
- ALDH1L1 (aldehyde dehydrogenase 1 family member L1)
- LINC03124 (long independently transcribed non-coding RNA 3124)
- TM4SF5 (transmembrane 4 L six family member 5)
- SLC1A4 (solute carrier family 1 member 4)
- JUN (Jun proto-oncogene, AP-1 transcription factor subunit)
- FGFR4 (fibroblast growth factor receptor 4)
- ASPH (aspartate beta-hydroxylase)
- ALDH4A1 (aldehyde dehydrogenase 4 family member A1)
- AKAP17A (A-kinase anchoring protein 17A)
- AKAP8L (A-kinase anchoring protein 8 like)
- GSTT4 (glutathione S-transferase theta 4)
- SATB2 (SATB homeobox 2)
- ZMYND8 (zinc finger MYND-type containing 8)
- ALPK1 (alpha kinase 1)
- ARG1 (arginase 1)
- CCNJL (cyclin J like)
- MYOF (myoferlin)
- CA5BP1 (carbonic anhydrase 5B pseudogene 1)
- HOXA6 (homeobox A6)
- SIRT6 (sirtuin 6)
- ICOSLG (inducible T cell costimulator ligand)
- POFUT1 (protein O-fucosyltransferase 1)
- SLC16A3 (solute carrier family 16 member 3)
- SRRT (serrate, RNA effector molecule)
- PARVB (parvin beta)
- SLC16A2 (solute carrier family 16 member 2)
- ST3GAL2 (ST3 beta-galactoside alpha-2,3-sialyltransferase 2)
- SFI1 (SFI1 centrin binding protein)
- PTGDS (prostaglandin D2 synthase)
- PDXK (pyridoxal kinase)
- NOP16 (NOP16 nucleolar protein)
- MAN1A2 (mannosidase alpha class 1A member 2)
- MTMR7 (myotubularin related protein 7)
- PMS2P2 (PMS1 homolog 2, mismatch repair system component pseudogene 2)
- HIPK2 (homeodomain interacting protein kinase 2)
- H2AC13 (H2A clustered histone 13)
- FH (fumarate hydratase)
- PLA2G3 (phospholipase A2 group III)
- TRD (T cell receptor delta locus)
- STS (steroid sulfatase)

Decreased expression (98):
INPP5A, FCHSD2, TAF13, CALCOCO1, GARRE1, CENPE, CAMK1, CCDC69, ATAD5, RNF113A, UEVLD, WDR76, DDX6, OSMR, ANKHD1, VASH1, STIMATE, ADPRM, KIZ, QSER1, FLRT3, NPTX1, RASSF1, ZNF141, WDR7,
STAG3L4, PLEKHF1, H2BC10, MTCL1, GADD45G, COL4A5, HMOX1, SPAG7, CRYZ, DZANK1, HDAC11, GNA13, LY6D, STK16, OLFML3, ERCC8, ZNF124, ZNF468, PTPN14, GSTCD, CRYBB2P1, ACTR8, CAMKMT, POLL, KCTD20,
TAF4B, ANKFY1, SLC8B1, HP1BP3, TMEM209, CNGB3, HPN, SYCP2, SRPX, IFNAR1, PRRG1, UBE2H, USP36, F8, H4C6, HYI, TMPRSS3, DEAF1, CHST11, PMEL, AGPAT3, WDR25, RCOR3, KIFC1, SLC44A1,
HMGB3P1, THBS3, KREMEN2, PRAMEF11, NR1D2, ASAP1-IT1, ATF3, CCNT1, H2BC17, SNAI2, FOXC1, MAGI1, DUSP8, OSGIN1, HSPA1L, PHC1, ZNF778, RPL23AP32, LIG4, OSGEPL1, METTL16, CCT6B, SLC25A28
